Organism: Homo sapiens
Source: Harmonizome dataset Carcinogenome Chemical Perturbation Carcinogenicity Signatures
Set type: small molecule perturbation
Association: gene-small molecule perturbation associations by differential expression of gene following small molecule perturbation
Measurement: gene expression by L1000 assay

Increased expression (5):
AMDHD2, CDCA4, ID2, IGHMBP2, ANKRD10

Decreased expression (8):
- HSPA8 (heat shock protein family A (Hsp70) member 8)
- SLC5A6 (solute carrier family 5 member 6)
- PCNA (proliferating cell nuclear antigen)
- S100A8 (S100 calcium binding protein A8)
- GTPBP8 (GTP binding protein 8)
- PPIC (peptidylprolyl isomerase C)
- YIPF1 (Yip1 domain family member 1)
- CEMIP (cell migration inducing hyaluronidase 1)

Gene list: CRCGN015_MCF10A.WT.HP_24H:J03
hydrazobenzene 11.33 um perturbation at 24 h in MCF10A.WT.HP (Carcinogenome)
